Organism: Mus musculus
Source: Enrichr library RNAseq Automatic GEO Signatures Mouse
Set type: genes differentially expressed between conditions of a GEO RNA-seq study

Up-regulated or higher (250):
Abcb10, Abcc4, AC149090.1, Adam19, Adam9, Adamts12, Adamts5, Adgrb1, Ago2, Agpat4, Agrn, Ahdc1, Angptl1, Arl8a, Atp1b1, Atrx, B4galt6, Bahcc1, Bcam, Bcat2, Bcl2l1, Bcl2l2, Bcl3, Bmpr2, Bpnt2,
Bst2, Btbd1, Btbd3, Btg3, Ca9, Calml4, Camk2n2, Casp12, Cbx6, Ccdc3, Ccdc88c, Ccn2, Cd69, Cdk6, Cdkn1a, Cemip2, Cers6, Clca3a1, Clec2d, Cltb, Cnot6l, Cnpy1, Col18a1, Col1a1, Col1a2,
Col3a1, Col5a1, Col5a3, Col6a1, Col6a2, Col6a3, Colgalt1, Cphx1, Cubn, Ddx17, Dkk3, Dnajc3, Dst, Dusp7, E2f8, Edem1, Edil3, Efna2, Esyt1, Esyt2, F3, Fbl-ps2, Fbln5, Fgfbp3, Fgfr1,
Fgfrl1, Fhip2a, Fibin, Fkbp9, Fos, Fstl3, Fut9, Gab2, Galnt2, Gask1b, Gbx2, Gcnt2, Gli1, Glud1, Gm10240, Gm10251, Gm10297, Gm10382, Gm12338, Gm13370, Gm15186, GM20671, Gm3468, Gpr137b, Gramd1a,
Grb10, H2-T22, H3c14, Hapstr1, Hbegf, Hectd1, Hexa, Hpdl, Hspb8, Hspg2, Htra1, Htra3, Ifi44, Igf1r, Iqgap1, Irf2bpl, Irx2, Jak3, Jup, Kank2, Kif13a, Kif1b, Klf5, Klhl21, Klhl26,
Klhl42, Lama5, Lamb1, Lamb2, Large1, Lix1l, Lmod1, Lnpep, Lox, Loxl2, Lrrc17, Macf1, Man2a1, Map2, Mcam, Medag, Mex3a, Mgat4b, Mgp, Micall2, Mindy1, Misp3, Mllt11, Mov10, Mvp,
Mylpf, Mymx, Myo1c, Mzt1, Ncoa7, Nfe2l2, Nfic, Nhsl3, Nkx1-1, Myc, Arc, Nptxr, Ntn1, Nupr1, Nxn, Nxpe3, Nyap2, Palm3, Parvb, Pcdha12, Pcdhga11, Pcyox1l, Pdgfc, Pdha1, Pias3, Pim1,
Plekho2, Plod3, Plxnb2, Postn, Ppm1j, Prdm10, Prkar2a, Prr13, Ptx3, Rab11fip5, Rab12, Rab18, Rap2a, Rapgef3, Rasal2, Rbfox2, Rbpj, Rcan1, Ripor1, Rspo2, S1pr2, Sall1, Scarb2, Sema4b, Septin1,
Sh3rf2, Shkbp1, Six4, Slc12a4, Slc22a17, Slc25a37, Slc29a1, Slc35f2, Slc44a2, Slc4a11, Slc9a2, Smad7, Smim45, Sntb2, Sparc, Src, Srgn, Ss18, Stk17b, Syt11, Tanc1, Tasor, Tbc1d10b, Polk, Tfpi,
Tgtp2, Thbs1, Tmeff1, Tmem170, Tmem184b, Tpd52, Trib2, Trim3, Trim47, Trps1, Tsc22d1, Tspan14, Ube2l6, Ubtd1, Vwa1, Wdr72, Wnt9a, Wwtr1, Zbtb41, Zbtb7b, Zcchc2, Zfc3h1, Zfp462, Zmat3

Down-regulated or lower (250):
Nol7, Syt2, Sdr42e1, Camk1g, H3c3, Pkp2, Gm42791, Dkk1, Alppl2, Pecam1, Efcab10, Eif1-ps1, Rorc, Cwc15, Col22a1, Rpl10, Slc28a2, Cpxm2, Golga3, Hydin, Klhl3, Trim72, Gm12617, Vsir, Gpr50,
P2rx3, Gm6939, Etfb, Krt79, Lrtm2, Slc44a5, Axin2, Pou5f1, Abcc8, Csn1s2b, Noxa1, Hba-a2, Gm26571, Mob3b, Piwil1, Foxn4, Spata31d1a, H2-T3, H3c6, Tapbpl, Spock1, Aplf, Dnaaf8, Gpx4, Gm6185,
Gstm5, Pde6a, Oscp1, Tmem132d, H3c7, Pabpc6, Supt4a, Senp3, Porcn, AC168977.1, Smyd4, Col6a6, Bloc1s6, Rbm44, Mybph, Wdr3, Casz1, Rbp4, Krt10, Mogat2, Syngr4, Eme1, Prdm6, Adgrf3, Klf18,
Blzf1, Abhd16b, Tnni1, Wfdc10, Treml2, Gm10275, Lrrc37, Cacna2d4, Ctdspl2, Jhy, Tro, Gtf2a1l, Hmgcs2, Gfra3, Pknox2, Ahsg, Ankrd26, Ksr1, Clmn, Wnt8b, Gm8093, Spaca9, Otud5, Eif4a1, Otof,
Cimip6, Eif3j2, H2ac12, Spata31f1a, Lrrc18, Susd4, H3c8, Itih3, Col26a1, Lhx1, Baz2b, Naaladl1, Gm12091, Hpcal4, C330018D20Rik, Cfc1, Tspan8, Gm17174, Pfn4, Sp140l2, Skap1, Dlgap2, Fetub, Gatm, Lpcat3,
Kcnt1, Klhl6, Defb30, Thsd4, Fbxl13, Tnxb, Cpn1, Lamb3, Bcas1, Bbs1, Necab2, Padi3, Phkg1, Sp140, Mall, Gstm4, Odaph, D430019H16Rik, Tnfrsf19, Tex14, Dnajb6, Hmcn1, Ano2, Pnliprp2, Efr3b,
Dmrtb1, Rln1, Alox12b, Ephx2, Snrpe, Rho, Plekhs1, Boll, Cntnap2, Grk3, Elapor1, Col9a1, Myrfl, Tmco4, M1ap, Cwh43, Gm9207, Mael, Itgam, Rps15a-ps7, Spag16, Lgr5, Mllt6, Zswim4, Eomes,
Slc25a34, Doc2b, Wnk3, Gm16270, Spmip5, Muc17, Sdk2, Fbxw10, Dis3l, Sez6l, Myo18b, Sec13, Atp2b2, Marveld3, Krt71, Tdrkh, Abcb5, H3c10, Hdc, Gm10263, H3f4, Vps25, Tbp, Morc2b, Gpr83,
Ccdc180, Spata17, Ccnb3, Ptpn20, Sf3b3, Rbfox3, Mest, Rgs9, Crtac1, Alox15, Ino80, Cc2d2b, Adgrf5, Mylk2, Tmem256, Mpped1, Tceal3, Filip1, Clcn1, Rdm1, Nt5e, H3c11, Dnmt3a, Taf7l, Naip6,
Gm7332, Myo15a, BC051142, Nphp1, Vps53, Slc1a1, Snrnp27, Dynlt4, Kdm6b, Slc47a1, Scn5a, Snurf, Acad12, Sema3g, Ca7, Abi3, Higd1b, Dynlt1-ps1, Spg11, Pcdh12, Mixl1, Pik3r6, Otx2, C1rb, Tnik

Gene list: H3K36Me3 Epigenome Nucleotide Variations GSE99155 1
Study: GSE99155
